NPFFR2 knockdown 96h A375
Homo sapiens, Enrichr library L1000 Kinase and GPCR Perturbations

Set type: genes differentially expressed after knockdown, knockout, mutation or overexpression of the named gene
Resource: https://clue.io/

Up-regulated or higher (300):
A4GNT, AAMP, ABCC9, ACKR2, ACSL4, ACTMAP, ACVR1B, ADAM10, ADAM5, ADARB2, ADCY1, ADCY10, ADH6, ADPGK, AEN, AHSA1, AKIRIN2-AS1, AP1S1, APAF1, APBA3, AQP4, ARF1, ARL14, ASAH1, ATG2B,
ATP5F1A, ATXN2L, ATXN3, ATXN3L, AURKB, AURKC, BABAM1, BAIAP3, BCAN, BFSP1, BSDC1, BTNL8, C11orf58, C2CD2, C5AR2, CAPN10, CASZ1, CATR1, CAVIN2, CCDC57, CCL27, CD6, CDKL1, CDY1, CERNA1,
CHCHD2, CHD4, CHST1, CIAO1, CIAO3, CNGB3, CNIH3, CNOT7, COL14A1, COL8A1, CPM, CPT2, CSH1, CSH2, CSHL1, CSN3, DAPK3, DDR1-DT, DDX42, DELEC1, DENND1C, DENND6B, DIAPH2-AS1, DIAPH3, DICER1,
DKFZP434C153, DLGAP2, DMRT1, DNAH3, DOCK1, DRD3, EAPP, EFCAB11, EFNA2, EPHA5, ERAL1, ERCC4, EXOSC2, EXOSC5, EYA3, FBXO4, FBXO40, FEM1B, FKRP, FLI1, FOXE3, GAL, GATD3, GJA5, GJA9,
GLUD1, GOLGA5, GP5, GPR3, GPR32, GTPBP4, GZMM, H2BC15, H4C1, H4C4, HCG4B, HCRTR1, HMOX2, HNRNPA2B1, HNRNPD, HRC, HS3ST2, HTR4, HTR7, HTR7P1, IFNB1, IGHG1, IMPG1, INSRR, IRF4,
JAKMIP2, KCNK15, KCTD5, KIR2DL2, KIR2DS1, KIR2DS3, KIR3DL3, KISS1, KLHL20, KRT35, KRT6A, KRTAP1-3, KRTAP4-7, KRTAP9-9, LAMA3, LCOR, LILRA1, LILRB5, LINC00474, LLGL1, LMO7, LOC100130331, LOC145678, LOC51145, LOC730227,
LPA, LRRC40, LUZP2, LY6G6E, MAGEB1, MAX, ME2, MED18, MGAT4C, MIF, MKRN3, MRE11, MROH9, MRPL39, MRPL58, MTHFD2, MTMR10, MTMR14, MTMR7, MYH15, NCK2, NEFH, NIN, NOL11, NOX3,
NPAP1, NPY6RP, NRG1, NT5DC2, NUP188, NUP37, OCM2, OLAH, OPN1SW, OPRM1, OR2B2, OR2H2, OR2J2, OR2J3, OR3A2, OR6A2, P4HTM, PARD6B, PBOV1, PCDHA6, PDE3B, PDE6B, PHKB, PITPNA, PKD2L2,
PLSCR4, POLG2, POU1F1, POU3F4, PPIAL4A, PREX2, PRKCE, PRKN, PRKRIP1, PRL, PRRX2, PSG3, PSG7, PSMA6, PTCD3, PUS1, PYGO1, R3HDM4, RAD23A, RASGRF1, RFX7, RINT1, RNH1, RORB, RPH3AL,
RPL13P5, RPL3, RPL35, RPL7, RPS14P3, RPS29, RPS6, SBNO1, SCN2B, SCUBE3, SEMA3C, SH2B2, SH2D3C, SIX2, SLC14A2, SLC28A2, SLC7A10, SLC9A1, SLCO1A2, SLPI, SMG6, SMIM2, SMR3A, SMR3B, SORL1,
SP4, SPACA1, SPTBN5, SRPK2, SSB, STX18, SYNJ1, TAAR2, TAB1, TAS2R16, TAS2R3, TAS2R7, TCFL5, TEX12, TEX13A, TEX13B, TGFB2, THOC6, THPO, TIMM17A, TLR5, TMEM186, TMEM94, TMOD2, TNFRSF21,
TNPO2, TPT1P8, TRA2A, TRIM48, TRPC3, UBA3, UBA6, UBXN2B, ULK4, VENTXP1, VGLL3, VRK1, WSB1, XCR1, XPNPEP3, XYLB, ZKSCAN8, ZNF157, ZNF208, ZNF221, ZNF419, ZNF471, ZNF484, ZNF701, ZSCAN2

Down-regulated or lower (300):
A4GALT, AANAT, ACTG2, ADGRG3, ADM, ADM2, AFF2, AFTPH, AHDC1, ANKRD2, APOBEC2, APOL5, APP, ARSD, ASIC4, ASPH, ATMIN, ATP12A, ATP2C1, B4GALT6, BICRAL, BIN3-IT1, BRD7, C10orf88, C14orf93,
CALU, CBLC, CCDC81, CCNH, CCNT1, CCT8L2, CDC14B, CDH15, CES2, CFAP44, CHAF1B, CITED1, CLASP2, CLTB, CMAS, COL4A6, CS, CSDE1, CTRB2, CYB5B, CYBB, CYP11B2, CYSLTR1, DACT1, DCP1A,
DDB1, DFFA, DGKG, DLG1, DNM1, DOLPP1, DRC11, DSPP, DTWD1, DXO, EDDM3A, EIF4EBP2, ELF1, EMC3, EPS8, ESRRB, ESS2, EVX1, EXT1, FAM114A2, FAM153A, FKBP4, FKBPL, FLT3LG, FMNL1,
FOXH1, FTSJ3, FUT5, GBX1, GFM1, GIN1, GLE1, GNA14, GNAT1, GON4L, GPR173, GRIA4, GRIK3, GRK2, GSDMB, GTF3C1, GUCA1B, H2AC18, HBS1L, HCP5, HGC6.3, HOXA5, HSD11B1, HTR1D, HTRA2,
IFT122, IHH, INE1, INHBA, INPPL1, INSIG2, IPO13, ITIH4, KANK2, KAT6B, KCNQ4, KCTD2, KLHL25, KLHL35, KLRD1, KRT83, KRTAP5-9, LAP3, LEPROTL1, LMO3, LOC100507164, LOC100507284, LOC79999, LPAR6, LPP,
LRRC41, LTB, LTBP4, LTC4S, LUZP1, LYSET, MAGIX, MALT1, METTL2B, METTL3, MGAT3, MIA2, MKNK1, MLN, MLNR, MRPL40, MRPL49, MTF1, MTNR1B, NAA11, NABP1, NCAPH2, NGDN, NGRN, NMRK2,
NPAT, NQO2, NR0B2, NSD1, NSUN7, ONECUT1, OPRD1, OS9, OSBP, OSBPL3, OXCT2, PAK4, PALM, PAXIP1, PCDHGB5, PDCD6, PDGFRA, PDHA2, PF4V1, PGAP6, PHF1, PHLDB1, PHTF1, PICALM, PIGQ,
PIN4, PLA2G4A, PLD1, PLIN2, PMM2, POLR2B, POU6F1, PPIEL, PPP2R5A, PRKACG, PRKCH, PRPSAP1, PSIP1, PSMB1, PSMC3, PSMD7, PSMD9, PSMF1, PSRC1, PTGS2, PTPRC, PTPRH, PURA, PURG, RAB28,
RABL3, RAP2B, RFC1, RFC4, RGCC, RHCE, RHPN1-AS1, RIPPLY3, RMND5B, RNF128, RNF2, ROBO1, ROPN1B, RORC, RPS28, RREB1, RRP8, RTN2, RTN4, RWDD2B, SAA3P, SCAPER, SCGB1D2, SCGB2A1, SCT,
SDHAF1, SEMA5A, SEMA6D, SERPINE1, SEZ6L, SGCE, SGK1, SIRAL2, SKP1, SLC2A6, SLC38A2, SLC4A5, SLC7A5, SLC7A7, SLCO1B3, SMAGP, SMARCD2, SMUG1, SND1-IT1, SNED1, SPATA31C2, SPRY1, SPTBN4, SSH3, ST7L,
STAT5B, STAU1, STC1, STK11, STK38, SULT1A2, TARBP2, TBC1D10B, TBL1X, TFDP1, TKFC, TMA16, TMEM121, TMEM156, TMEM161A, TMEM41B, TMEM74B, TMF1, TNFSF14, TRD, TREH, TRIM52, TSKS, TSPO2, TTC27,
TTC28, TTC38, UBOX5, UBR2, VIPAS39, VPS54, VWA7, XIST, YEATS2, YIPF1, YPEL1, ZBTB7B, ZC3H14, ZDHHC7, ZEB1, ZIC4, ZMYND11, ZNF14, ZNF154, ZNF516, ZNF629, ZNF671, ZNF778, ZNF816, ZPBP
